# PHF13

Organism: Homo sapiens
Source: CM4AI KOLF21J CRISPRi Gene Perturbation Atlas, Harmonizome

Up-regulated genes (214):
AARS1, ABCB11, ABCG5, ADGRF5, AGER, ALDH8A1, ALLC, ANKRD20A1, ANKRD40CL, ANXA8, APOL1, ARFIP2, ASPA, ATP5MC3, ATP5PF, BACH1, BAHCC1, BCL2A1, BEND2, BIN2, BMAL2, C17orf113, C1GALT1C1L, C20orf144, C3orf22,
CBARP, CBLN3, CBX6, CCDC13, CCDC197, CCND2, CD300A, CD40, CFAP47, CFAP97D2, COL23A1, COX6A2, CPO, CPSF4L, CPTP, CRTAM, CTBS, CYP4A22, CYP51A1, DAO, DDX53, DNAJC14, DOCK4, ECRG4, EDNRA,
EFCAB9, EFEMP1, EGR2, EIF4E, ELOB, ERAP2, EREG, EZHIP, F13A1, F2RL3, FAM216B, FAM90A12, FGF17, FMO3, FMR1NB, FNDC1, GABRA1, GABRB3, GABRR1, GBP4, GDF6, GDNF, GRAPL, GRIA1, GRTP1,
HACL2, HAPLN2, HEATR9, HES2, HLA-DQA1, HSD17B13, HSPB9, HTR4, IBSP, IL17RC, IL17REL, IL2RA, INSM2, IRAG2, JCHAIN, KCNK16, KCNV1, LAMB3, LAPTM4B, LBR, LDOC1, LECT2, LEO1, LGALS4, LRRC3C,
LRRN4CL, LY6G6C, MADD, MAGEA6, MAGEB1, MAP3K19, MICOS10, MKRN3, MOB2, MS4A4A, MS4A6E, MT1B, MT1X, MUSTN1, MYBPHL, MYOT, NACA2, NALF1, NBPF26, NCKAP1L, NDST4, NHLRC1, NPIPB9, NR1H4, NR4A3,
NR6A1, NRARP, NUDT18, NXPE1, OASL, OLFM4, OOSP1, OR10A4, OR51I2, OR56B2, OR9A2, PABPC5, PAX3, PAX8, PCDHAC2, PLA1A, PLVAP, PPFIBP2, PPP1CA, PPP1R12B, PRB2, PRG2, PRKD2, PROKR2, PRR18,
PTCRA, PTGFR, RAX, RGPD3, RHOXF2, RLBP1, RNF31, ROBO1, RPL22, RPL37A, RPS29, SASH1, SCGB3A1, SCIN, SDC2, SERPINA10, SETD1A, SFTA2, SKOR2, SLC12A3, SLC13A2, SLC1A3, SLC46A3, SLC52A1, SLC6A7,
SLC9A2, SLC9C1, SLCO1B3, SMPD3, SMPDL3B, SOX8, SPATA32, SPDYC, SPMIP7, SQOR, SRP72, SULT6B1, TCF4, TGM1, THEMIS, TMC8, TMEM158, TMEM225B, TNFRSF17, TNIK, TREH, TRIM75, TSPAN19, TSSK4, TTC9B,
TUBA3D, UBE2I, UBL3, UGT2B4, UNC93A, USH1G, VTN, WFDC11, WNT7B, YWHAH, ZNF24, ZNF366, ZNF395, ZNF662
